# ATM_knockout_16_GDS1544

Organism: Homo sapiens
Source: Enrichr library Kinase Perturbations from GEO
Set type: genes differentially expressed after knockdown, knockout, mutation or overexpression of the named gene
Resource: http://www.ncbi.nlm.nih.gov/geo/

Up-regulated or higher (300):
SEC61A2, EIF1AY, PKD2, CR1L, ITPA, SEM1, CCL11, SGTA, BANF1, GPN2, SLC60A1, CYP2F1, POLR2G, KLC1, DRAM2, EEF2, GRB7, TMEM230, CD59, COL6A1, CD72, NFKB1, SDHB, FBXW5, WNT1,
ARL5A, VPS41, RAMP1, CXorf38, MYO6, PSMD4, AAMP, TOMM20, HTR5A, ADCY8, MRPS21, GALNT11, C6orf89, SOD3, MRPL16, AMMECR1L, KLRC1, NDUFS6, SSR3, GPX2, PCOLCE, AP1B1, SLC25A39, SFR1, PLK1,
PDZD11, NUCKS1, TOMM34, DPM3, PROM1, UBE2M, SLC50A1, DRAP1, AASS, GPD1, COPA, EPHX1, MRPL34, APEX1, IL1R1, FBP2, STRA8, FARSA, NDUFB9, ATP5F1C, PSMC2, LYRM2, HINT1, DAP, CNDP2,
WDR83OS, CYB5B, RTN4, REXO2, MRPL4, TSKS, PSTPIP1, COPZ2, ABHD16A, PIP4K2C, IFT81, SH3BP5, RAP2A, MDFIC, EHF, TLN1, CEBPD, IMMP1L, C9orf72, GCNT1, PLCG1, SSBP2, GSTP1, PGLYRP1, CLTB,
CPLX2, CCT3, PGK1, KRTCAP2, ROMO1, SSNA1, YIPF1, PSAP, EBP, NDUFA7, IHH, ANGEL2, GLRB, UNG, ZWINT, ARL6IP5, CMBL, GABARAPL1, SNIP1, EIF2AK3, DCTN6, SPIN1, ZBED3, IGFBP2, SUZ12,
OLFM1, CPNE3, RNF14, GNG2, UBL5, MYDGF, LGALS1, IGSF8, TM9SF3, SMYD5, MRPS18B, TUBB4B, NDUFB8, CLIC3, DUSP12, HGSNAT, NFIB, CCR1, AHCY, NTSR2, LAMP2, LAMP1, ABL1, RND2, COMT,
TMEM106C, MAL, INPP5A, NUP62, POLR2D, THY1, HTRA3, SEC23B, UBXN4, PAGR1, TSFM, EIF3K, COQ10A, ZNHIT2, PDCD2L, RFC2, SEC63, HSD17B12, TTC1, CDT1, RABGGTA, TST, FKBP8, DNAJC10, ITPKB,
SLC31A1, WIPI2, TCF12, EEF1D, ICE1, TMT1A, MRPS31, GUK1, UBE2V2, C18orf32, NKX2-8, ABCB7, G6PC3, MRPL13, PLP2, TH, C3, NDUFA6, TMEM97, SPRYD4, AIP, HOXB3, MID1IP1, KMT2A, RAB10,
CYTH3, DHODH, SLC35E4, NIT1, MLLT3, MRPL28, TRIR, CHRAC1, CKAP4, UBE2A, POR, UBE2R2, PLS3, PNP, PUM2, TIGD5, TCF25, UBE2H, BLTP2, TFCP2L1, OTUD7B, DHRS3, RAB11FIP5, DEF8, NAB1,
PHF1, FTH1, LYPLA1, EDF1, MDH2, ST3GAL1, ATP6AP2, MRPL9, BOLA3, SLC25A4, TSPYL1, SIRPA, PRUNE1, UPP2, PRC1, GOLM1, AKT1, MAPK14, LPGAT1, CANX, CLCN3, PPIB, MICOS13, TBL3, CSNK2A1,
SELENOF, C19orf53, TSEN34, DFFA, FPGS, NDUFV1, NPDC1, STRN, BMP4, SOX4, ODC1, SNTB1, POU2F1, ORMDL2, RRAS, NUBP1, VPS37C, MRPS28, PAX6, LCOR, ILKAP, WDR6, UTP3, VWF, S100A14,
BECN1, IDE, RPL7A, KLHL7, NDUFV3, STK40, HSPA4L, ZC3H14, TSKU, SORBS1, ELP3, PPL, SDCBP, TUBA8, ZNF398, SULF2, PHYH, JTB, POLR2M, PSMB2, KDELR1, ABCG2, KCNK1, MRPL27, TPI1

Down-regulated or lower (300):
ACAA2 ACADL ACADM ACO2 ACTN4 ACY1 ADARB1 ADIPOQ AHCYL1 AQR ARFRP1 ARHGAP39 ARHGAP45 ARHGDIA ASIC5 ATAD1 ATF5 ATG12 ATP1B3 ATP5F1A B3GAT3 B4GALNT2 BARX1 BCAT1 BLMH
BRI3 C11orf58 C12orf43 C1R CA3 CAPZA2 CASP7 CBX4 CCNG2 CCT5 CD164 CD1D CDC42SE1 CEBPZ CEP131 CHFR CHL1 CIC CIDEA COLGALT1 COMMD2 COMMD7 CSN3 CTSE CTSZ
CUX2 CYP4V2 CYTIP DCAF12 DDA1 DDAH2 DDX17 DDX19A DDX21 DDX52 DDX54 DEAF1 DERL1 DLD DNAAF10 DNAJB6 DNAJC15 DSP DUSP8 ECH1 EDEM1 EFNB2 EIF2B2 EIF2B4 EIF4A1
EIF4G3 EIF5 ELL ELOVL6 EPN1 EXOC8 EZR FAM76B FBXL5 FLII FOXD3 GABRA2 GART GBF1 GCGR GHITM GHR GLO1 GNAO1 GNB4 GNPTG GNS GORASP2 GPX3 GRINA
GRK2 GSTM3 GSTZ1 GTF2F1 HACL2 HADHB HCFC1R1 HERPUD1 HIGD2A HINT2 HLA-DOB HMGB2 HNRNPA2B1 HNRNPK HPGD HRAS HSD11B1 IARS1 IER2 IFNG IKZF1 IL17RA IL7R IRF9 ITGA4
ITM2B IVNS1ABP JUN KAT2B KCNN4 KCNS1 KCTD10 KIAA0319L KIAA2013 KIF22 KLF10 KLF13 KLK3 LAMTOR5 LIFR LPP LRWD1 LSM3 LY86 MAP3K1 MAPK10 MATR3 MBD6 MCFD2 MFGE8
MFNG MIDN MKLN1 MLF2 MLX MOB1A MPDU1 MRPL3 MRPL38 MRPS15 MRPS2 MSL1 MTX2 MVK MYH11 MYRF NDFIP1 NDUFV2 NEDD9 NFE2L2 NFS1 NFYB NHSL3 NKIRAS1 NOC4L
NPC2 NPM1 NPY5R NR1I3 NR2F6 NR4A1 NUDT9 NUP50 NXF1 P4HA2 PAIP2B PAN2 PCYT2 PDCD7 PDHA1 PDIA3 PDRG1 PEX7 PGLS PHC1 PHKB PHKG2 PIP PJA1 PLEKHB2
PNPLA2 POFUT2 PPID PPP1CB PRKCB PRPF38B PRPF6 PRSS2 PSMB9 PSMC1 PTCH2 PTPN18 PTPRCAP RAB11B RAB5A RAD23B RANBP9 RAP1GDS1 RASAL1 RBM18 REXO1 RIOK1 RMND5A RNF167 RNF19B
RPL21 RPL5 RPL7 RPLP0 RPP21 RRAGC RSL24D1 RTN3 S100A13 SAC3D1 SARNP SDHD SEC23A SEPTIN10 SEZ6 SF3B2 SF3B3 SHISA5 SHKBP1 SIN3B SLC39A8 SLC39A9 SLC6A9 SMAD4 SMAP2
SNX14 SPARC SPATA13 SPPL3 SRI SRSF2 SRSF7 STAB1 STX7 SUCLA2 SUCLG2 SYPL1 TACR1 TALDO1 TAX1BP1 TBL1XR1 TCL1A TDP2 TFAP2A THAP12 TIA1 TMC6 TMED7 TMEM214 TMOD3
TNFAIP8 TPP2 TRAPPC12 TRAPPC2L TRIM28 TRNT1 TXK TXNDC16 TXNL4A UBE2K UIMC1 ULK2 UPF3B VAMP8 VEGFA VEGFB WAS WDR55 WDTC1 XRCC6 YES1 ZFP91 ZHX1 ZNF644 ZNHIT1

Study: GDS1544
